# Essential genes in a YIIc17_E5 Saccharomyces cerevisiae strain in YIIc17_E5

Organism: Saccharomyces cerevisiae
Source: BioGRID ORCS
Library: S. cerevisiae CRISPRn library (Liu, 2022) (CRISPRn, knockout, Cas9)
Format: Pool, negative selection
Genes scored: 5630
Analysis: MaGeCK
Hit criterion: Score.1 (MaGeCK Score) < 0.1 AND Score.3 (FDR) < 0.05
Study: Wang Y (2022), PMID 35482054

sgRNAs were designed using the Saccharomyces_cerevisiae_S288c reference genome but experiments were performed in strains of interest in order to compare essentiality across strains.|Experiment performed in YIIc17_E5 strain

Hits (1323):
CCR4, DIB1, SMX3, PCM1, YDR524C-B, ATE1, OPI3, MRPL13, ARP7, RPL32, GCD2, SCO1, MIR1, RAM2, SNF5, PIB2, LYS1, SWP1, RFC3, ADK1, BRR6, SES1, RPB11, YDL022C-A, SDH3,
PRP43, POL30, MED7, GDH1, RPS19B, RPS3, YER152C, ARG4, VTS1, RTG1, CLN3, NFS1, CUP2, YBR219C, MPS1, DEP1, KGD4, EEB1, DCS1, FIP1, HOM3, EHD3, CAB4, GEP5, YER039C-A,
YAT1, SGE1, ALG6, CDC3, SPC105, SEC63, SQT1, KRS1, NMA2, DYN2, SPC25, PEP1, BET1, GIM3, COX12, SOK2, CCT4, SUB2, TRM112, MMP1, TSC10, SHP1, MIX17, CDC24, ICE2,
SYN8, ERG20, RPC11, ADO1, GAR1, TFS1, RPL43B, LST8, UTP18, ATP2, GAS5, FPK1, DBP2, CDC16, AUA1, YLL056C, APC1, KRE9, KRE1, YKR075C, ATG44, VPH1, COX14, KIP2, MOT3,
SOD1, SPC72, YGR035C, ATP23, DIC1, NUD1, HAP2, VMA11, MOB1, CEM1, CKB1, TAF14, RPL22A, OST4, MRPL23, ATP17, EOS1, ARO1, RRT8, PRY2, VMA3, PRO3, YKR045C, RPS21A, GPT2,
ERV1, YCK1, NOP1, AMD1, PET122, CAN1, RPO26, ERG2, COX19, SWC5, TIF4631, GND1, WHI3, TCP1, POP1, RRP40, SGF29, SQS1, RPL39, BRE5, TMA23, TAE1, ZUO1, MGE1, PET494,
DED1, MDJ1, GON7, TVP38, CKB2, RIB1, ASC1, SEC24, CCT6, BFA1, RCF1, ATP15, STP4, DOC1, UBC4, MSG5, HAP3, HTS1, HSP30, ARO2, TRR2, TFC6, NPA3, ESS1, CPS1,
RGC1, ACL1, GUA1, GPD1, MIM2, SSL1, ERO1, YBL028C, ARC15, PUP2, BCS1, ELP3, PUB1, DUN1, NUP1, RNR2, SKP1, RPS20, RAP1, ABP140, HOS4, MHP1, FUN12, FOL2, PFY1,
ERV46, TPO3, BSC1, ADY2, TMH11, PAN1, RPN11, DPM1, TOP3, TEN1, TIF3, NCL1, GTR2, YAE1, CLU1, LCB1, ITR1, RPL19A, RIB3, ERG10, SCM3, SPT15, RPA190, BCY1, HVG1,
RPE1, RPC37, RPL9B, GDH3, CPP2, SLO1, IES3, PRE9, SCC4, COX23, PSG1, BUD7, SLY1, COR1, CST6, CDC25, SEC62, UBA4, ARC1, FMT1, GPA1, RRT5, OXA1, SIR2, TRK2,
BBC1, ANB1, CTI6, OPY2, PRE8, HSL7, RTC6, PTC4, AIM7, ARP5, MLF3, NAT3, BIK1, RTS1, AQY2, TUB2, PGA2, DSN1, FAP7, PIL1, POM152, TOP1, YSC84, YIF1, RRP9,
NBL1, RSM19, SPT20, PPQ1, PGA3, YND1, TFB5, RAD61, YHR020W, PKC1, NPL4, YNR071C, MAE1, TPM1, SDS24, NSR1, RFM1, SAP155, TAF9, PRB1, PDI1, SYO1, OST3, FHL1, NUP159,
ANS1, RPR2, ADH6, SUP35, RPB8, IES6, CYS3, GTS1, SLS1, SPT5, RPL5, SWD3, ERC1, GPI8, RAV2, DDI1, SDP1, RSM7, LDS2, HEM3, DDE1, SWP82, COQ10, KAR2, ERG9,
BIM1, SGF73, EXG1, FMP32, ILV3, YSF3, POM33, MEO1, CYT1, NRP1, VPS70, PDC5, YEF3, STM1, MIN9, SRV2, AIM3, MRPL44, RPN6, PAH1, GOS1, KGD1, GAS2, LEU1, DIG1,
RSM26, EBP2, FSF1, CDC19, COQ6, PRY1, USE1, GPA2, NHA1, RPC25, MRS6, RAD50, SSS1, FET4, SRO9, SOL3, BAP3, CUS1, FUN26, YMR272W-B, MET13, ERB1, CDH1, CRS5, MTM1,
SDH4, ECM19, SAN1, HCA4, RPN2, ARC40, GCR2, YIL060W, RPS28B, VRP1, YIA6, THR4, KAP95, AVT2, PWP2, ECM16, RPP1A, WHI5, YOX1, RPL33A, SYM1, VPS29, ARE1, PHD1, SNU114,
RPL42A, RHO3, OSM1, GLY1, SUL2, RRS1, SAR1, CYB2, SPT7, YLR257W, CIT3, PHO91, ARC18, YJR115W, RPS26A, SKI3, CET1, PAC10, TIM23, YPT1, MSH4, DMA2, YCR023C, THS1, PRP5,
BNI5, QRI1, VMA4, LAS1, SFK1, PRM7, VPR1, TTI2, VPS51, TMA19, RPS21B, NAG1, IAH1, MDM12, GPI19, SET3, LDB7, SMF1, PMA2, EMC6, AGP1, EGO2, SEC23, LYS2, SPE4,
PAM18, GPI11, SPA2, SPP1, ADE1, VPS34, ERG7, NNT1, AUR1, YGL108C, CHA4, KAR1, NRD1, MAK5, TFC3, RPS14B, CWH41, QDR3, TIP41, CDC8, HER2, CCC1, TOR2, YHC1, MRPS12,
GIS2, RPS16B, BSD2, UTP5, CSG2, ELP4, CDC33, TAF8, CBF1, BUD23, GTA1, SPT23, SNO1, YOL036W, PAL1, CTF8, YEN1, PUF3, CLP1, PDH1, FLC2, PBI2, PUP3, SFA1, HPA3,
MDM32, RSP5, SIC1, PHO4, ADY3, YER010C, TFB4, FLC1, HES1, SOD2, MTC3, IGD1, MRPL8, THI3, FMN1, CCA1, GCY1, DLT1, ANP1, YFR018C, MRM1, RPP0, FPS1, PCC1, COX4,
MET4, RET2, SND2, GVP36, EDE1, EMP47, EGT2, TYW3, RSO55, ZAP1, YAK1, ATP7, ILV1, GIM4, LSB3, SND1, NPR2, MGM1, UBX2, CNM67, RPT5, HIS2, RED1, FRE4, AAP1,
PFA5, ODC1, RQT4, CPR4, MRP20, IPP1, PGU1, ISC1, MRN1, SRP72, ILV5, GCD14, AIM11, TEA1, RPS12, RIE1, GLK1, IOC3, RMD9, STT3, VPS53, DDR2, BIR1, STL1, RCR1,
KRR1, TNA1, SCS2, ORC2, NAB3, MET12, NPR1, ALG2, PDR11, CUB1, RPS14A, ELO2, TDA7, NCS2, SWH1, UTP7, YMR317W, ADE12, VAS1, DAD3, RVB2, MRPL31, PLB2, YBL055C, VAC17,
TPD3, GAS1, CUL3, MCM3, VMA9, PMI40, GAT3, BIO4, TAF12, NCB2, PEF1, ALG13, PIF1, LGE1, CNN1, CDD1, PTR3, SYG1, QCR7, RGD1, PLB1, ATS1, PPN1, RRP45, NBP1,
IRC22, TFC1, YHR078W, YFR035C, GAL11, BUD13, MSY1, ATP16, UBA1, RPS30A, LOG1, CPR3, PRE1, SRM1, NOG1, NGR1, ESL1, CWC25, YPS1, UPA2, FLX1, ADE6, TSA1, YPL039W, BCL1,
CUE1, ICP55, AGA1, NUP100, TGS1, CCH1, TIM21, PPZ2, RCN2, SED5, EMC1, APT2, BXI1, RPL2A, SEC22, FAR8, FUR1, CAF40, PUS6, DRS2, MRPL1, GRH1, GET2, YCR043C, TDA9,
BOP3, PTP3, ARN2, MCH4, INO2, SYF2, YJR098C, HIS1, RAD28, RPN1, VID30, RPL3, TDA4, LYS4, AKR1, MRX15, RPS11B, FKH1, NSE4, GCV1, CDC48, DEF1, GUT2, MED6, GCR1,
PRS1, THI21, YRB2, MAL33, SNM1, SRX1, MTL1, HIR1, SER33, NHP2, HAP1, SEC3, SHR5, MIC12, SOM1, SML1, BUR2, MOB2, YFL012W, TAF13, YML6, YLR030W, SNF3, TOA1, YML083C,
FPR1, ELM1, PEX4, GNA1, LLP1, DIP2, PFU1, YOL163W, RFX1, OST2, RNR4, CTF3, XBP1, HHF1, YNK1, FCY2, SKG6, OSW7, PAC1, UTP10, PHO23, ACS2, TRM2, FSH3, TOM6,
ALT1, HTB1, SPO11, RIB5, SUR1, ACS1, RPN10, RHO1, HPM1, ILV6, RPL2B, PET117, TUB3, UBC9, ENT4, UGP1, RPT2, MMM1, CDC26, RIB2, PDA1, ADE17, TSR4, DAL3, MRPL38,
SVF1, RNQ1, PTA1, ARG3, SEC4, PBR1, LYS21, RPS9B, OPY1, AIM46, ATG15, SSN3, RPL23A, HTA1, QNS1, CAP1, RPF2, FIS1, BNA4, NAF1, HSP26, YCL048W-A, RPF1, COS10, USO1,
RPL33B, NSA2, RIM1, ROQ1, NUP49, UBP16, URA3, BUD20, WWM1, SYP1, SLM3, YIH1, SBP1, CSE1, GPB2, DCV1, EXO84, YHK8, CFT1, PRM10, TOS1, MGM101, GSH1, PHA2, HMO1,
UBP3, PHB1, SLM5, SCS22, LPX1, GAC1, ERG6, PIS1, ARG1, RBG1, IMD4, DPH1, EAF5, HUA1, POP3, PRP45, CCT5, MPH1, LEU5, GCV3, RAV1, HAP5, SEC11, RBA50, RPL13B,
SRO7, MTR2, CLG1, BUD22, PSP2, AGE1, HOS3, SGM1, APC9, SUT2, TRR1, DPB3, GCD1, PRP21, YDL177C, RRP7, ZIM17, COX9, ORC6, SMD1, NIP1, CSR2, GPM1, PAC11, NCE103,
RRP14, ROT1, EMA19, STE12, UBP1, FLO9, BRN1, YER034W, GUT1, YLR326W, PRM5, GEM1, RAD27, DSK2, YLL053C, PDB1, OPI10, MRPL6, GEP4, RPL38, MXR2, HCM1, HOG1, AIP1, CDC34,
NAP1, HSP42, LOA1, ALR2, RPC82, VTC2, RAD24, NTG1, SHE9, HNT3, MIM1, GPI17, HKR1, PBN1, GRR1, APC11, RPS4B, SYC1, RPS0A, TDA1, RET1, VPS17, AHA1, DUS3, NAB2,
SPO7, DDL1, CPP1, IFH1, FMP42, THO2, PBP1, ARX1, PCL6, FMP40, KTR5, UFD1, MRX18, URA2, MSN5, YIP1, IDP1, HXT8, MCY1, ATG19, KTR3, CHS3, PCP1, SYH1, NKP2,
TOM20, NDL1, INP53, TIF5, ELP2, ARP10, SLA2, TFG1, SIM1, NUP170, TIF1, VHS2, SLG1, ERV2, KHA1, VMA22, CAF16, CSC1, MSH3, YTM1, SHU2, SNU71, RPL27A, RPN3, OPI1,
TUM1, MDM1, PRT1, QCR8, CMR2, TML25, SWD2, KTI11, PRE2, MSA2, POP4, GLE1, SCW10, RDL2, RPS7A, SEN1, YDR476C, ZIP1, SRL3, AVT3, SRF1, PTR2, RPS28A, RPT1, YPT35,
YJR142W, TRM8, CBP3, HXT10, LAA2, BRE4, HMI1, CDC23, SSA4, PMT1, ROX1, DSS4, GCD11, CDC60, LOT5, LYS12, RAD53, ASK1, GGA1, PSE1, NOP2, OM14, OCT1, COA6, DSC2,
SAM50, GEA2, RPP2B, RPH1, OKP1, MRPL51, AME1, SRB6, YOL153C, MCX1, IMP4, ADH5, MIX23, ENT3, SCS7, ALD6, TOM71, PZF1, THP1, SVS1, NUT2, NAM8, YFH1, BUD32, FMP52,
HIT1, HRB1, NCS6, MET30, RAD52, FUB1, TGL4, SUA5, SIP2, NSP1, NUP145, DLD1, ACE2, DPC29, YLR345W, CDS1, YJL206C, RBG2, SMC3, SAM2, RSB1, GPI13, IRS4, PSD1, DFR1,
NGL3, ULP2, ALK2, YCX1, PAN3, CDC9, NTR2, UTP14, SWI3, BUR6, MDH2, FES1, MED8, NSL1, POX1, PRP8, PHO84, YNL046W, SUV3, HSU1, WSC4, URA7, GAP1, PDC6, SDH5,
ECM10, MRP7, YFL041W-A, RPL34B, GSF2, AAT1, FKS1, RPL6B, TAF11, SEC6, NRM1, TFC8, ARA2, GAL2, GIP2, DSL1, HSP60, VTI1, MSL5, GIT1, ZRG8, YJL043W, PAR32, TSA2, SOH1,
MIG2, FAA2, KIN3, YAP1, SEC9, BNI1, SHB17, ESF1, PGI1, GRS1, CCT2, SSO2, MMR1, SLX8, YKL068W-A, NEL1, MTC5, ACC1, TMA20, TAF1, RPT6, CWH43, RTG3, GEX2, SMP3,
RPL18A, MCM21, PPR1, ASN1, SFP1, YDR246W-A, MRPL4, PRO2, HEK2, YEL023C, IML2, UBR1, MPE1, PET8, ERP2, CBC2, UIP5, YAP1801, YAP7, NCA3, QCR2, IRC23, VMA8, SNF1, BAT2,
ORT1, HNM1, TRE1, PMR1, YER187W, MET6, RPS30B, SMC4, BUD14, GDI1, RNA1, MRPL35, RPS23A, TLG1, MUP3, HIF1, HYM1, KAR3, KXD1, AGP2, ERG5, RMA1, HSP12, AAC1, RBS1,
PMS1, VMA5, JAC1, LUC7, RFT1, ATP3, WSS1, DGA1, STE5, AIM26, REG1, FUM1, ATP19, HTZ1, HXT1, YLR162W, KSS1, NBP35, OMA1, IRC3, AIM41, ATG31, IPT1, SLM2, HER1,
EDS1, MCM4, MSR1, AGP3, YLR358C, UMP1, TAH18, LAM5, ALY2, IDH1, MHR1, UBC1, RPS22B, CWC23, GPI2, TIM17, NTE1, ISU1, SYT1, YNR021W, ACF4, ECM7, SEH1, SAS10, YGR210C,
GBP2, BUD9, TMA108, AAT2, RDI1, VPS8, DAD1, SPB4, CDC53, RPS19A, FCY1, SNT1, RPS24B, SIP4, CTF4, NAN1, YAH1, SHE1, APT1, COP1, MUK1, MRI1, SDH2, POL1, YBL081W,
HEF3, THI4, SWC3, LDO45, KGD2, CCP1, SRP14, SOL1, OYE3, FYV5, YNR064C, STE11, LSM3, RRN7, ATR2, NOP6, RTS3, HMX1, ERF2, DAK1, TKL1, APQ12, KRE2, TIM13, UBP13,
FUR4, RPC53, LDS1, MSK1, YPR084W, YOR268C, ARG81, APS2, MUD1, YPL199C, YDL211C, HEL1, MRX14, GYP6, LTV1, MIT1, FOX2, FKH2, RTG2, WRS1, AIM24, SEC16, AFT1

Cells: YIIc17_E5 (Saccharomyces cerevisiae)
Setup: Timecourse, 5 Days
Phenotype: cell proliferation
